# GSE140200_2_v_3_trim59_mouse

Organism: Mus musculus (genes given as human orthologs)
Source: Harmonizome dataset RummaGEO Gene Perturbation Signatures
Set type: gene perturbation
Association: gene-gene perturbation associations by differential expression of genes across RNA-seq samples from NCBI GEO
Measurement: gene expression by RNA-seq

macrophage cell line raw 264.7 /variation control shrna vs macrophage cell line raw 264.7 /variation trim59 overexpression (RummaGEO, )

Increased expression (401):
TMEM62, ACSBG1, NEDD9, SLC43A3, BST1, MAPRE3, PHYHD1, CD53, FAM13C, FAM135A, CYBB, IL13RA1, ALDH1L2, TLK2, ZBTB18, CARD14, UHRF2, ST3GAL6, ASCC2, PTPRN, BTBD9, IARS1, AVIL, GTPBP2, CD40,
GHITM, DYNLT3, RORC, APOBEC1, USP3, TEX9, AGTRAP, ZNF346, ATP1A3, WDR45, ETS2, GPR132, KRCC1, YIPF4, FERRY3, TCP11L2, DHRS7, TMEM230, SELPLG, BCO2, GOLGA5, RMDN1, PHF10, B2M, CDC50A,
EXTL1, FETUB, TTC17, CCPG1, DNM2, BCAS3, IGF2BP1, PAK1IP1, RHBDD1, DDIT3, R3HDM2, PPT1, EPRS1, DRC3, CYB5R1, NFXL1, TOM1L2, DYNC1LI1, STAT2, SLC35D2, OTUB2, MEF2B, ALDH18A1, FLT3LG, ANXA3,
PLD4, ZNF358, TNFSF13B, PRUNE2, APH1B, IFT81, CD83, SLC16A14, ZBTB7B, SDSL, ELFN2, ATF5, PDCD1, TMEM87A, PAQR5, ELAC1, NUPR1, BRDT, SP100, HDIP1, ERLIN1, MAN2B2, CALCRL, CHRNB2, GSAP,
TLE3, NEO1, KIF3B, TDRD7, HBP1, KLHL33, KDM4A, PAXX, CCDC28A, FER1L5, CEBPG, DLD, TMBIM1, ADGRE1, MSR1, STOM, LEPROTL1, ACP2, CD80, ZFAND5, HDAC11, ARHGAP18, CNOT12, GRIK5, ARL14EP,
SLC49A4, YPEL5, NIPAL3, PYROXD2, EEPD1, PPFIBP2, AARS1, IL2RG, LGALS8, AIM2, RNF114, PMAIP1, CTDSP2, GALNT3, ECE1, SLC7A5, MOSPD1, SERPINI1, IFIH1, CEP44, NUSAP1, LRP4, GPT2, ERO1A, WDR5B,
CD33, SARS1, LSM14A, IFIT2, TREML2, TLR1, TM6SF1, MDFIC, TECPR1, HID1, CD276, MXD4, MCFD2, CRYZL1, WIPF1, ZNF496, ZNF221, GDPD5, PPCDC, CPED1, NFIL3, TBC1D9B, MKNK1, TCIM, CARD9,
PPP3CC, SLC38A7, FXYD1, RBM5, SLC7A7, ATG12, SLC1A4, FILIP1L, AGAP1, WWTR1, PCK2, SLA, USP11, THEM4, ANKRD55, AFTPH, ELOVL5, ARHGEF3, KIAA0319L, CCND2, METRNL, TMEM154, STK40, YPEL3, BCL2L11,
RALGDS, AKT3, BBS4, ITGAL, TAF1B, NARS1, CABP1, RHOQ, PBXIP1, TAP1, C1orf162, ARHGAP15, CLK1, MIB2, C18orf54, PRKCG, CYP27A1, SLC46A3, STK4, SLTM, BIRC2, TNFRSF13B, MTHFD2, UBE2H, PLD1,
FOS, HMG20A, KDM5B, TMEM266, GLCE, PRIMPOL, ACAP1, OGFRL1, TXNIP, CUEDC1, CHD5, NDEL1, RSAD2, MR1, OSBPL9, ASNS, STAT1, ARID5A, ITGB7, THBS3, RBPJ, GSTT1, LIPH, SLC25A33, TSC22D3,
RFTN2, SNX32, SLC9A9, CARHSP1, STARD8, UBE2W, MIA2, AQP9, PLXNC1, PSPH, CSF1, CCDC47, CORO7, SORD, CHAC1, BMAL1, DCAF5, WLS, FAP, SH2D6, ANGPTL6, SOAT2, ACAD11, AFMID, HACL1,
SESN2, PYCR1, LY9, PARP6, VEZF1, NIBAN1, FYN, SLC2A9, CCDC122, DNAJB4, DRAM2, TBPL1, CCDC159, AHI1, MTHFR, STXBP3, ABI1, PROB1, HCK, TRIB3, PLSCR4, AFAP1L1, EPS15, SERINC5, TARS1,
NARF, CTSO, NOD2, PEX11G, KIF19, MBD6, KCTD17, HAP1, OSBPL2, APP, DHX40, NLRP3, SLC24A3, TMEM156, ITGAM, USP18, SH3BGRL2, TCEA1, SNX33, SLC17A5, CFAP68, CEP162, COL9A3, SLC6A9, VDR,
MX1, PARP11, BNIP2, PACC1, DENND2D, LRRC8C, SMIM3, RAB11FIP1, KCNH2, CILK1, SCPEP1, TSGA10IP, TIFA, CTBS, RNASE4, TMEM106A, NFKB1, NEDD4L, BBC3, DCAF6, TBC1D31, TRIM46, IL10RA, RBM18, PLA2G4A,
YAF2, ATP2A3, ALS2CL, STARD5, WIPI2, MSANTD4, MOB3C, MTDH, DPEP2, PHF21A, RAB11FIP5, SFT2D2, CP, NEIL1, RBM39, ESYT1, CYB561A3, GPR65, TEF, DENND1A, SGCB, HERPUD1, RCHY1, RIN1, NFE2L1,
MAP3K5, STX16, CTH, N4BP2L1, TPP1, AKNA, LRCH1, TIGD2, IL16, LCN2, TMEM167B, LCP2, ELK3, PSD2, RIGI, MYADM, EMP2, NICN1, SLC49A3, PKD2L2, ACSF2, ENDOV, GREB1, SLC45A4, GBX1,
GRINA

Study: GSE140200
Link: https://rummageo.com/term-search?q=GSE140200
